# CD300LG

Organism: Homo sapiens
Source: Harmonizome dataset LINCS L1000 CMAP CRISPR Knockout Consensus Signatures
Set type: gene perturbation
Association: gene-gene associations by differential expression of gene A following perturbation of gene B
Measurement: gene expression by L1000 assay

CD300 molecule like family member g (NCBI Entrez Gene Database, 146894)

Increased expression (249):
FIS1, GNA11, HMGCS1, TGM2, DUSP5, NEAT1, HERPUD1, IRS2, FKBP11, LTF, AKAP8, SFRP1, G0S2, GNAS, SIDT2, CCL19, KANK2, LYST, DNAJA3, ACADVL, TGFBI, GOLGA8A, APLP2, RABEP2, FGFR1,
AKAP12, CDC20, C1S, SLIT2, DNAJB2, MT1E, IL6, TNC, C1R, DPT, HSPB1, CLU, EMP3, HSPA1A, RPS4Y1, EFNB2, SETBP1, RNPS1, ADRB2, PILRB, STK26, CXCL13, PLK2, CHRDL1, APOD,
KRT7, LEF1, CCN3, HSPB8, MICAL1, OLFM4, FGF13, SRRM2, MCOLN1, TRRAP, AZGP1, PDLIM4, TNS1, PROM1, MGP, RRAGD, CROCCP2, RETREG2, FHL1, LIPG, RUNX3, H1-0, CLGN, WDTC1, PLXND1,
SRRT, SLC19A2, SASH1, CCNG2, ZBTB18, SKIC2, POU2AF1, ACKR1, IGFBP5, SSX1, MAGED1, HMOX1, UPF3A, UBR4, PACSIN2, INPP4B, MET, U2AF2, GALNT7, TGFB1I1, STAT6, MT1M, TBX3, MARCHF8, SETD5,
ATF7IP, CD81, TSC22D2, SMARCC2, CRISPLD2, TMEM255A, FAM193A, SMARCA4, DNAJC2, MARF1, SPTBN1, RASA4, AKAP8L, NR2F2, ERBB2, SLC75A1, SNRNP70, COL6A2, MEPCE, FUCA1, ELAPOR1, PDGFC, HOXC10, NEFH, KLF2,
DGKD, HMBOX1, ECHDC2, SPRED2, LONP2, NOTCH2NLA, WDR45, SLC43A3, NPIPA1, TIMP1, PKD1P1, SPOCK1, ARID4B, EIF5B, MAGEA3, RSRC2, LRP4, RBPMS, SPEN, PLVAP, CUX1, RUBCN, ZNF91, ABL1, FOXO3,
NIBAN1, DVL1, ALDH1A1, CDIPT, CDC34, INPPL1, LAMC2, NPY, DES, UBL3, ITIH5, KLHL24, WIPI2, GEM, ITGA7, SC5D, PGGHG, NUMA1, DYNLL1, CYP1B1, KLK2, MGRN1, SIK3, UGCG, PLPP1,
KCTD5, CDK5RAP3, AFF1, SEC14L1, COCH, PPL, PBXIP1, SMTN, HLA-B, TYMS, APOLD1, SLC7A1, RALBP1, SLC24A3, TENT5A, KHNYN, UTP3, SMAD7, IGHMBP2, ACSL1, CCL18, XPO7, ANKRD17, NKX3-1, FAXDC2,
GPRC5B, ZKSCAN1, RERE, TRIP12, DRAP1, GET1, TSPAN7, CSAD, SUGP2, EXOC7, SPG7, SLC2A6, TPTE, PEG10, PRC1, NBPF10, ARHGAP17, NKTR, ECPAS, NELFA, TMEM131L, ISCU, PDZRN4, CEP350, SFI1,
TRIO, PHF8, SYCP2, SERPING1, IGF1, GABARAPL1, GAK, PIEZO1, CALCOCO1, OGA, DROSHA, ATP1B1, XYLT1, GTF3C1, UBE2S, NEO1, SERTAD2, EIF3B, PFKM, LAMP1, BRD4, GSTP1, MLLT11, G6PD

Decreased expression (250):
GJA1 SCGB2A1 F2RL1 HS2ST1 CLEC2B EVI2A CEMIP S100A8 FST TNNT1 DLK1 S100A9 PCSK1N NTS GUCY2C THBS2 TPM4 TIMM22 BPHL RCN2 MAP7 THBS1 PDGFRA SAMSN1 COL3A1
CLNS1A HTRA1 PECR COL1A2 PLS3 C1QBP DOK5 PCSK6 EDN1 RPP40 POLE2 LEFTY1 AK4 RGCC CSTA PLK1 TCF21 STXBP2 ALOX5AP CA12 MUC16 GSTM3 ADORA2B RNASE6 ADH5
EXOC5 BBOX1 CRELD2 LAPTM4B SCGB1D2 TMEM14A HAL NREP GBP1 EIF5 CXADR GASK1B NUDT21 ACAT2 NEBL DNMT3A SLC39A8 SKP1 DPYSL3 RPA3 ACTA2 FBP1 CFI AFP CLC
MRS2 ALCAM MNAT1 ITGAE GLO1 ID4 FCGBP TDP2 DCXR VSNL1 MAP2K6 COMMD8 GRB7 CXCL14 ITM2A VBP1 MRPL13 PLPBP SGPP1 DOCK4 ATP5F1C SH3YL1 FGFR4 LSM1 CA2
TCEAL1 PGK1 GPX2 PEX2 ARSL RGS4 RAB25 TOX PRODH CEL LYZ BAMBI CALR AUTS2 EEF1E1 GCA VSIG4 XIC HSD11B2 CALML3 LYPLA1 FOLR1 PKP2 COMMD10 ESRP1
CYP4B1 MKKS SIVA1 SNX7 MRPL48 HIKESHI CLEC5A NUP37 GPM6A RSL24D1 CEBPD DAXX PCSK1 ARHGDIB PDIA6 NDUFB6 LY96 CCNA2 FAM162A SELENOF CALB1 EIF3M NVL RGS10 PLGRKT
ADD3 FABP5 PSMA5 CRYZ RRAGA CD200 BGN PIMREG PODXL NOX1 GMDS IFITM1 GNA15 CLDN10 KRT23 CD69 PLAT ANKRD46 PPT1 COLEC11 LGALS4 SDC1 MRPL19 DHRS9 VNN1
GPHN COPS4 SKIC8 DCUN1D4 MRPL39 SMU1 GATA6 P3H2 GDI2 NDUFB5 FGFR3 SRGN KCTD20 EGR2 DPYD TMEM126B SSR1 ASNSD1 RIDA TLR4 SDC2 VIL1 ADSL RPS14P3 YWHAE
GMFB SET C3AR1 HMGB3 GPR37 GRAMD1C ACOT13 ZNF395 ECI2 CLEC7A MYRF ELF3 B3GNT2 FUT1 ANXA1 AREG DUSP11 RUVBL1 ASH2L DEFA4 MSR1 SRPX2 EXOSC5 AURKB PITX1
SERPINA5 MCTP1 OIP5 NRGN GMFG ACOX2 SLC27A2 AOC1 CYB5R4 TYROBP CCRL2 TDP1 HPGD TXNDC9 NQO2 KLK8 ASF1A RPRD1A TNFSF4 MCTS1 COXFA4 CDH11 ASRGL1 PLLP SIRT5

Link: https://ncbi.nlm.nih.gov/gene/146894
